# LJP007 HCC515 24H-PD-0325901-0.04

Organism: Homo sapiens
Source: Enrichr library LINCS L1000 Chem Pert
Set type: genes differentially expressed after treatment with a drug or compound
Resource: https://clue.io/

Up-regulated or higher (61):
- UCP2 (uncoupling protein 2)
- TAC1 (tachykinin precursor 1)
- ARHGAP29 (Rho GTPase activating protein 29)
- PRSS23 (serine protease 23)
- DEFB1 (defensin beta 1)
- SYBU (syntabulin)
- KRT5 (keratin 5)
- RASSF2 (Ras association domain family member 2)
- DRAM1 (DNA damage regulated autophagy modulator 1)
- FHL1 (four and a half LIM domains 1)
- HMOX1 (heme oxygenase 1)
- CFB (complement factor B)
- CDH1 (cadherin 1)
- DHCR7 (7-dehydrocholesterol reductase)
- TNFSF10 (TNF superfamily member 10)
- MVP (major vault protein)
- LCN2 (lipocalin 2)
- RGCC (regulator of cell cycle)
- CYP4B1 (cytochrome P450 family 4 subfamily B member 1)
- TCTA (T cell leukemia translocation altered)
- SPOCK2 (SPARC (osteonectin), cwcv and kazal like domains proteoglycan 2)
- IFITM2 (interferon induced transmembrane protein 2)
- CAPN1 (calpain 1)
- SCARB1 (scavenger receptor class B member 1)
- RETREG1 (reticulophagy regulator 1)
- LBH (LBH regulator of Wnt signaling pathway)
- MAGED2 (MAGE family member D2)
- MUC1 (mucin 1, cell surface associated)
- SQLE (squalene epoxidase)
- INPP5A (inositol polyphosphate-5-phosphatase A)
- PDZK1IP1 (PDZK1 interacting protein 1)
- CD24 (CD24 molecule)
- S100A14 (S100 calcium binding protein A14)
- DHCR24 (24-dehydrocholesterol reductase)
- NUPR1 (nuclear protein 1, transcriptional regulator)
- IFITM3 (interferon induced transmembrane protein 3)
- CHST15 (carbohydrate sulfotransferase 15)
- PAX8 (paired box 8)
- HDAC6 (histone deacetylase 6)
- SERPINA1 (serpin family A member 1)
- IL6R (interleukin 6 receptor)
- PAPSS2 (3'-phosphoadenosine 5'-phosphosulfate synthase 2)
- VAT1 (vesicle amine transport 1)
- CTNNA1 (catenin alpha 1)
- DCTN1 (dynactin subunit 1)
- MSMO1 (methylsterol monooxygenase 1)
- GPX3 (glutathione peroxidase 3)
- HSPB1 (heat shock protein family B (small) member 1)
- TUBA1A (tubulin alpha 1a)
- MTSS1 (MTSS I-BAR domain containing 1)
- AMACR (alpha-methylacyl-CoA racemase)
- TAPBP (TAP binding protein)
- TM7SF2 (transmembrane 7 superfamily member 2)
- VWF (von Willebrand factor)
- CLDN3 (claudin 3)
- HBB (hemoglobin subunit beta)
- SCNN1A (sodium channel epithelial 1 subunit alpha)
- IFI27 (interferon alpha inducible protein 27)
- PROM1 (prominin 1)
- WFDC2 (WAP four-disulfide core domain 2)
- IFITM1 (interferon induced transmembrane protein 1)

Down-regulated or lower (57):
- DPYD (dihydropyrimidine dehydrogenase)
- IGHM (immunoglobulin heavy constant mu)
- HPGD (15-hydroxyprostaglandin dehydrogenase)
- CCNA2 (cyclin A2)
- PHLDA1 (pleckstrin homology like domain family A member 1)
- NFIB (nuclear factor I B)
- FBP1 (fructose-bisphosphatase 1)
- ENC1 (ectodermal-neural cortex 1)
- ETV1 (ETS variant transcription factor 1)
- CDA (cytidine deaminase)
- STX1A (syntaxin 1A)
- CHI3L1 (chitinase 3 like 1)
- DKK1 (dickkopf Wnt signaling pathway inhibitor 1)
- FST (follistatin)
- CHIC2 (cysteine rich hydrophobic domain 2)
- CXCL8 (C-X-C motif chemokine ligand 8)
- FOSL1 (FOS like 1, AP-1 transcription factor subunit)
- KIF14 (kinesin family member 14)
- PHLDA2 (pleckstrin homology like domain family A member 2)
- HAT1 (histone acetyltransferase 1)
- S100A12 (S100 calcium binding protein A12)
- TENT5A (terminal nucleotidyltransferase 5A)
- PLAUR (plasminogen activator, urokinase receptor)
- HOPX (HOP homeobox)
- DPYSL3 (dihydropyrimidinase like 3)
- CST7 (cystatin F)
- EGR2 (early growth response 2)
- CCL2 (C-C motif chemokine ligand 2)
- DUSP4 (dual specificity phosphatase 4)
- GAS1 (growth arrest specific 1)
- PLK1 (polo like kinase 1)
- IGLL1 (immunoglobulin lambda like polypeptide 1)
- ARL4C (ARF like GTPase 4C)
- SPINK2 (serine peptidase inhibitor Kazal type 2)
- IL13RA2 (interleukin 13 receptor subunit alpha 2)
- PAX6 (paired box 6)
- CXCL3 (C-X-C motif chemokine ligand 3)
- PDGFRA (platelet derived growth factor receptor alpha)
- FLRT2 (fibronectin leucine rich transmembrane protein 2)
- UPP1 (uridine phosphorylase 1)
- CXCL1 (C-X-C motif chemokine ligand 1)
- CXCL14 (C-X-C motif chemokine ligand 14)
- EFEMP1 (EGF-like fibulin extracellular matrix protein 1)
- TESC (tescalcin)
- NIBAN1 (niban apoptosis regulator 1)
- SPRY2 (sprouty RTK signaling antagonist 2)
- NR2F1 (nuclear receptor subfamily 2 group F member 1)
- FOXG1 (forkhead box G1)
- HBEGF (heparin binding EGF like growth factor)
- TOP2A (DNA topoisomerase II alpha)
- RHOBTB3 (Rho related BTB domain containing 3)
- IER3 (immediate early response 3)
- SOX9 (SRY-box transcription factor 9)
- PTPRZ1 (protein tyrosine phosphatase receptor type Z1)
- DUSP6 (dual specificity phosphatase 6)
- LMO4 (LIM domain only 4)
- PSRC1 (proline and serine rich coiled-coil 1)
